Organism: Homo sapiens
Source: Enrichr library RNAseq Automatic GEO Signatures Human
Set type: genes differentially expressed between conditions of a GEO RNA-seq study

Up-regulated or higher (250):
AC010091.1, ACAP2, ACER3, AIDA, ALDOA, ALG10B, AMD1, ANP32E, AOX1, APPL1, AR, ARF6, ARFGEF3, ARHGAP29, ARHGAP5, ARHGAP6, ARL5A, ARL5B, ARLN, ARPP19, ARRDC3, AS3MT, ATL3, ATM, ATOH8,
BCKDHA, BNIP3, BPNT2, BZW1, C5orf24, C6orf62, CALD1, CANX, CAPNS1, CCND1, CCNI, CD164, CD24, CDC50A, CDK19, CDKN1A, CFAP97, CGGBP1, CH17-431G21.1, CHST2, CKB, CLIC4, CMPK1, CMTM6, CPNE3,
CSNK1A1, CXADR, CYCS, DCP2, DCUN1D1, DDIT4, DNAH5, DNAJB14, EEF1A2, EGLN1, EID1, EIF1AX, ELL2, EXOC5, FAM135A, FBLN2, FBXO28, FEM1B, FNBP1L, FOLH1, FPR3, FXYD3, G3BP2, GALNT1, GLO1,
GMFB, GNA13, GNG10, GPR160, GTF2IP4, H2AC18, HGF, HMGN2P6, HPGD, ID1, ID2, ID3, ID4, IGFBP3, IL6ST, INA, IQGAP1, KIF5B, KIF5C, KLHL24, KRAS, LAMP2, LDHA, LIMS1, LIN7C,
LMBRD2, LNPK, LRRC58, LYPLA1, MARCKS, MATR3, MBOAT2, MCCC2, MIA3, MIB1, MKNK2, MOB1A, MOB4, MTDH, MTPN, MTRNR2L12, MYRIP, NAALADL2, NCOA2, NDRG1, NEBL, NEDD9, NSFP1, NUCKS1, NUFIP2,
OSBPL8, P4HA1, PAFAH1B2, PALM2AKAP2, PALS1, PANK3, PAWR, PCGF5, PCMTD1, PCMTD2, PCNX4, PDK1, PEG10, PJA2, PLOD2, POLR2M, PPFIA2, PPP1CB, PPP3CA, PRKAA1, PRKAR1A, PTAR1, PTBP3, PTEN, PTGFR,
PUS7L, RAB10, RAB11A, RAB18, RAB2A, RAB6A, RAB8B, RAD23B, RANBP2, RASSF8, RCAN3, RDX, REEP3, REG4, RHOBTB3, RLIM, RO60, RP11-618P17.4, RP13-582O9.6, RRM2B, SC5D, SCAMP1, SCARB2, SCOC, SCUBE2,
SEC22B, SEC62, SECISBP2L, SELENBP1, SELENOI, SEMA6A, SERBP1, SERINC1, SESN3, SETD7, SHH, SKIC3, SLC16A10, SLC16A3, SLC25A36, SLC25A46, SLC30A1, SLC30A4, SLC35F5, SLC38A1, SMAD5, SMAD9, SMIM14, SORL1, SOX4,
SPON2, SRP9, STC2, STEAP2, TAF9B, TAOK1, TBL1XR1, TBX3, TCEA1, TDP2, TM9SF2, TM9SF3, TMED5, TMED7, TMEM106B, TMEM123, TMEM33, TMEM65, TMPO, TMTC3, TOP2B, TOR1AIP1, TP53INP1, TPD52, TRAM1,
TTC3, TUBA1A, TWF1, TXNL1, UBE2E1, UBE2W, UHMK1, VAMP7, VMA21, WDR7, WNT2, YAP1, YES1, YIPF6, YWHAZ, ZBTB10, ZBTB41, ZDHHC20, ZDHHC21, ZNF148, ZNF24, ZNF260, ZNF350, ZNF615, ZNF84

Down-regulated or lower (250):
AC009022.1, AC010970.2, ACP3, AD000091.3, AKR1A1, ALB, APOD, APP, ARHGDIB, ASB9, ATP5F1A, ATP5F1B, ATP5F1E, ATP5MF, ATP5MG, BIRC5, BOP1, C19orf48P, C1QBP, CALR, CARS2, CBS, CCNB1, CCNO, CCT3,
CCT8, CDK4, CHCHD2, CKS1B, CLU, COX5B, COX6A1, COX7B, COXFA4, CTBP1, CTC-432M15.3, CTC-435M10.3, CYC1, DDX39A, DDX39B, DHCR24, DHX30, EEF1A1, EEF1A1P5, EEF1B2, EEF1G, EEF2, EIF1AXP1, EIF3B, EIF3K,
EIF4A1, ENTR1, FAM174B, FASN, FASTKD4, FAU, FDPS, FIBP, FKBP4, GART, GPX4, GUSBP9, H1-2, H1-4, H2AC11, H2AC12, H2AC14, H2AC19, H2AC20, H2AC6, H2AJ, H2AX, H2BC18, H2BC21, H2BC4,
H2BC8, H3C10, H3C2, H3P6, H4C14, H4C16, H4C3, H4C5, HLA-DMB, HNRNPL, HSP90AB1, HSP90B1, HSPA5, HSPA8, HSPG2, IDH2, IKBKB, ILF2, IMPDH2, INSIG1, IRAK1, LDHB, LSM4, LSS, LTAP1,
MCM2, MCM7, MIF, MRPL38, MT-CO3, MTRNR2L4, MTRNR2L6, MYC, NACA, NBEAL1, NDUFA9, NDUFV1, NME1, NME2, NRSN1, OAZ1, PABPC1, PARK7, PDIA4, PEBP1, PFN1, PGAM5, PLA1A, PLAT, PLCG2,
PLLP, PLPP5, POLD2, PPIA, PPIB, PPP1R14B, PPP1R14BP3, PRMT1, PSMB1, PSMB4, PSMD8, PTDSS1, PTGES2, PYCR1, RACK1, RAN, RCC1, RIMBP3C, RP1-34B20.21, RP11-124L9.6, RP11-603J24.9, RP5-850E9.3, RPL10, RPL10A, RPL11,
RPL12, RPL13, RPL13A, RPL14, RPL15, RPL17, RPL18A, RPL19, RPL21, RPL23, RPL23A, RPL24, RPL26, RPL27, RPL27A, RPL28, RPL29, RPL3, RPL30, RPL31, RPL32, RPL35, RPL35A, RPL36A, RPL37,
RPL37A, RPL39, RPL4, RPL41, RPL41P2, RPL5, RPL6, RPL7, RPL7A, RPL7P9, RPL8, RPL9, RPL9P8, RPLP0, RPLP1, RPLP2, RPN1, RPS10, RPS11, RPS12, RPS13, RPS14, RPS15, RPS15A, RPS16,
RPS17, RPS18, RPS19, RPS2, RPS20, RPS24, RPS25, RPS27, RPS3, RPS3A, RPS4X, RPS5, RPS6, RPS7, RPS8, RPS9, RPSA, SCAMP5, SCD, SERF2, SLC25A10, SLC25A39, SLC25A6, SNRPB, SNRPD2,
SPINT2, SQLE, ST14, STIP1, TACC3, TESC, THBS1, TK1, TKT, TMED3, TMEM106C, TMSB4X, TOMM40, TPT1, TRIB1, TRIM28, TRMT112, TUBA1B, TUBA1C, UBA52, UBB, UBC, UBE2S, UQCRH, YBX1

Gene set: Soluble Guanylyl Cyclase Vcap GSE114738 4
Study: GSE114738
